# Felamidin

Organism: Homo sapiens
Source: Enrichr library LINCS L1000 Chem Pert Consensus Sigs
Set type: genes differentially expressed after treatment with a drug or compound
Resource: https://maayanlab.cloud/sigcom-lincs/#/Download

Up-regulated or higher (250):
C1R IL1RN WNT5A NT5DC2 ARHGAP17 PDAP1 COL3A1 CDS1 SELENOP NID1 AZGP1 LTA4H SPON2 TGFBR3 PRF1 DEPP1 HOXB2 GSDMB NDRG2 ALDH1A1 CES1 TOP2A PCSK5 CYB5R2 TLK2
HIRA CP NES SLPI HLX PLBD1 CMAS MELK TFPI LYPD3 BCL3 SOX9 NPM3 KLF10 PPID KLK6 POSTN ALDH1A2 RXRA LMO2 TYMS AKR1B10 SLC11A2 HES1 SPARCL1
TMEM158 NRGN COLEC12 PI3 ELP5 BEX1 SNRK VWA5A CD93 TNFRSF21 SLC16A1 PGAP3 LAMA4 CD34 TRIP6 KLK8 ABCF1 SERPINB3 LMNB2 KRT1 NDN IRF8 ZNF185 SPON1 VTCN1
DRC9 COL6A1 CRNKL1 S100A9 EDN3 CPM TPPP3 PCLAF GALNT11 LMNB1 SIDT2 RPS6KA5 FSTL1 NUP205 KRT17 AGT JAM3 SMARCD3 ACTR3B PLK2 FMOD AKAP7 KRT16 HLA-B SLC6A8
CLCN3 LRRFIP1 CRABP2 CD14 MBOAT7 KRT6A NOTCH2 PRAME MYC COG2 PRKCB CHI3L2 C1S SPRR1B CRYBG1 CD99 ATP6V0E2 IGFBP6 PSMD3 GALNT12 CD81 NXT2 GAL NUCKS1 HMG20B
CHRDL1 BCL2L13 SPTSSA KIFAP3 SERPINE2 TMEM176B HOPX RNH1 SERPINB4 NRN1 CNOT4 ADGRG1 GSTA4 PWP1 CENPU NKG7 KRT14 ECI2 KIF20A BBOX1 VSNL1 LGALS2 ATP11B RPS4Y1 CENPE
AQP1 DDX47 LIMA1 ISLR SERPINB2 PEG3 TNFSF10 KRT15 IFI16 CCDC86 MED24 OPN3 TMEM45A MANSC1 UBE3C TNC AIM2 ROPN1B TNFAIP6 NMT2 CLCA2 EMP1 COG5 GSTP1 MFAP2
CUL1 ITGAE SCD5 BCL2L14 MAOB S100A7 IMPA2 NUDT11 PIM1 SPINK2 STEAP1B SLC35A1 PSMB5 ABLIM1 EVL ALDH9A1 CPSF4 CALML5 SPRR2B DSG3 ELAVL1 SERPING1 TCAF1 MCM2 RUNX3
CYB561 UBE2S CD59 CCND2 KRT6B GYPC TCF4 IQGAP2 EIF1B DSC2 RBM48 SOX11 ETNK1 C2CD5 SFRP1 CFI A2M EIF1AY SPRY1 SELENBP1 XYLT1 PRKAR2B PRPF19 C3 GABRP
AHNAK CDC20 CCL2 RBM23 CBLB ID4 PSMB8 SCARB1 HOOK2 PLTP COL6A2 PLSCR4 APOBEC3G TARP LDB2 STX3 CCL5 TNPO3 CA12 DAPK1 TDRD12 EPHB4 TAGLN2 KLK5 HDHD5

Down-regulated or lower (246):
ABCC3, ABHD2, ACAT2, ACLY, ACOT9, ADGRF5, ADI1, AGR2, AHCY, AKR1C1, AKR1C2, AKR1C3, ALCAM, ALOX5, AMIGO2, ANO10, AOPEP, AP3S1, APBB2, AREG, ARG2, ARL4A, ARNT2, ARPC4, ASCL1,
ASNS, ASS1, ATF3, ATP2B1, ATP5F1E, ATP6V0B, ATP6V1G1, AZIN1, BBX, BIK, BTBD1, CANX, CBX3, CCNL2, CD4, CD9, CDK5RAP3, CDKN1A, CEMIP, CGGBP1, CHAC1, CHRNA3, CHST15, CLGN, CNBP,
CNTN1, COL11A1, COL4A3, COL9A2, COX5A, COX6C, CPE, CTBP2, CTNND2, CXCL9, CYBA, CYCS, CYP4B1, DACH1, DAP, DDAH1, DDX42, DHRS2, DKK1, DMTF1, DNAJC12, DNAJC6, DOCK4, DYNLT3, EDIL3,
EIF4EBP1, ENPP1, ENTPD4, EPB41L4B, EPCAM, EPN2, ERGIC3, EVI2A, FBP1, FGFR2, FGL1, FOSB, FOSL2, FZD6, G3BP1, GAD1, GNG5, GOLGA8A, GPD1L, GPX2, GREM1, GSTZ1, HACD3, HDAC9, HMOX1,
HOMER1, HSPA6, HYOU1, ICA1, ID3, IDH2, IFI6, INSR, IRS1, IRX5, ISG15, ITGAV, JAG1, LBH, LRP4, LTBP1, MAP1B, MAP1LC3B, MARCKSL1, MEF2A, MERTK, MFAP3L, MICALL2, MMP12, MORC4,
MORF4L2, MPO, MYH10, MYL9, MYO1B, NAV2, NCAM1, NEBL, NFIB, NGRN, NOTCH2NLA, NQO1, NR2F6, NR4A2, NXN, ODC1, OGT, OSBPL3, P4HA1, PAN2, PBX3, PCDH9, PCP4, PDCD4, PDGFA,
PDIA6, PGK1, PHF10, PHKG2, PIGT, PKM, PLAT, PLAU, PLN, PLXNA1, PPIB, PPP1R3C, PRDX2, PRDX4, PRPS2, PSAT1, PSCA, PTBP2, PTGES3, PTPRE, RBM39, RCN2, REEP5, RIMS2, RNASET2,
RPL10, RPS27L, RRAGD, S100P, SAMD4A, SARAF, SC5D, SCAND1, SCG3, SCML1, SCNN1A, SCUBE2, SEMA3C, SEMA5A, SFTPB, SGCE, SH3TC1, SIK1, SLC20A1, SLC30A1, SLC35F2, SLC37A4, SLC38A1, SLC38A2, SLC39A4,
SLC39A8, SLC75A1, SLC7A11, SLITRK5, SMYD2, SNX7, SORL1, SPINK1, SPOCK1, SRPRB, ST3GAL5, STC1, STXBP2, SULF1, SURF1, TCIM, TGFBR2, THAP11, THBS1, TNFRSF10B, TNS3, TOX3, TPD52, TRAM1, TREM1,
TTLL7, TXNDC9, UCP2, UPK1A, UPP1, UQCRB, USP22, VDAC1, VEZF1, WDR7, WIPI1, WSB1, XBP1, XPOT, ZBTB10, ZBTB18, ZFPM2, ZNF160, ZNF331, ZNF587, ZNF721
